Gene list: tcof1 15522210 neuroblastoma gof mouse gpl339 gds998
Species: Mus musculus
Database: Enrichr library TF-LOF Expression from GEO
Study: GDS998
Set type: genes differentially expressed after knockdown, knockout, mutation or overexpression of the named gene
Resource: http://www.ncbi.nlm.nih.gov/geo/

Up-regulated or higher (738):
2410002F23Rik Abcb10 Abhd12 Abhd17c Acin1 Acot10 Acp3 Acvr1 Adam12 Adk Aen Agpat5 Ahcy Ak3 Akap8 Akr1b1 Alyref Alyref2 Amd1 Anapc1 Angel2 Ankrd10 Anln Aopep Apex1
Apool Appl1 Aqp9 Arhgdig Arl14ep Arpp19 Asf1b Asxl1 Atmin Atoh8 Atp5mc3 Atp5mf Atxn7l3 Aurka Aurkb Axin1 Azin1 Bambi Banf1 Bax Baz1b BB699099 Bccip BG069607 BG976607
Bik Blmh Bltp3b Bmpr1a Bms1 Bola2 Brca1 Brd3 Brd7 Brix1 Bub1 Bysl Cacybp Cad Camk1d Cartpt Cbx1 Cbx5 Ccdc86 Ccl27b Ccnb1 Ccnd1 Ccne1 Ccnf Ccsap
Cdc20 Cdc25a Cdc25b Cdc25c Cdc34 Cdc37l1 Cdc6 Cdc7 Cdca5 Cdca7 Cdh6 Cdipt Cdk1 Cdk2 Cdk2ap1 Cdk4 Cdk7 Cdkn1a Cdr2 Cdt1 Cebpz Celsr2 Cenpk Cenpn Cenpq
Cep152 Cep55 Ces2e Chaf1b Chchd4 Chek1 Chtf18 Chuk Ckap5 Cks1b Cks2 Clic1 Clns1a Cmc2 Cnbp Cnep1r1 Cnot3 Coq7 Coro1a Cox5a Cplx1 Cramp1 Csgalnact2 Csnk2a2 Ctbp2
Ctnnbip1 Cwc27 Cyp3a13 D7Ertd183e Dbf4 Dbh Dctpp1 Ddrgk1 Ddx18 Ddx21 Ddx39a Ddx39b Ddx3x Ddx52 Defa3 Denr Derl2 Dhrs4 Dhx16 Dhx9 Diaph3 Dll4 Dlx1 Dna2 Dnajc24
Dnajc9 Dnase2b Dok4 Dph2 Dpm2 Dpy30 Drc4 Dsn1 Dtl Dtymk Dusp2 Dut E2f8 Ebna1bp2 Ecd Eef1e1 Ehd4 Eif2s2 Eif3j1 Eif4ebp1 Eif4ebp2 Eif5 Eif5a Eif5b Eif6
Elavl1 Elovl4 Emb Emc4 Emc6 Emc7 Eme1 Emsy Enpp3 Entr1 Eny2 Epb41l1 Esf1 Erf Exo1 Exosc2 Exosc9 F630007L15Rik Fam111a Fam32a Fam98a Fancg Fbl Fbxo9 Fbxw2
Fen1 Fer Fignl1 Flna Fnta Foxm1 Fsaf1 Fst Gabpb1 Galm Galnt6 Gart Gatad2a Gclc Gcsh Gemin6 Gfer Gid8 Gins1 Gjd4 Gle1 Glipr1 Glud1 Gm17748 Gm19531
Gm6793 Gm7334 Gmnn Gorasp2 Gpx1 Grb2 Grhl1 Grwd1 Gsk3a Gtf2e2 Gtf2h2 H2ac23 H2ac25 H2aj H2ax H2bc24 H3f3b Hacd3 Hat1 Haus3 Haus6 Haus8 Hccs Hdac1 Hddc2
Hdgfl3 Heatr1 Hells Hint1 Hjurp Hmgb1 Hmgn3 Hmox1 Hnrnpab Hnrnpdl Hnrnph3 Hnrnpll Hnrnpul2 Hpf1 Hras Hspa14 Hspa5 Hspbp1 Hsph1 Hyal2 Id1 Id2 Ifrd2 Igf2bp3 Igfbp5
Igfbp7 Il23a Il6st Immp1l Impdh2 Incenp Rif1 Ints6 Ipo5 Itih2 Kazn Kctd20 Kctd5 Kif11 Kif18a Kif22 Kif2a Kif2c Kif5b Knop1 Kpnb1 Lamtor1 Larp1 Lef1 Leng8
Lin7c Lipt2 Llph Lmna LOC100504837 LOC100505168 Lpar2 Lpcat1 Lpp Lrpprc Lrr1 Lsm2 Lsm3 Luc7l3 Lyar M87849 Mak16 Malat1 Manf Map3k5 Mat2a Pcm1 Mcm10 Mcm2 Mcm3
Mcm4 Mcm5 Mcm6 Mcm7 Mdp1 Mea1 Med20 Med8 Mela Memo1 Mettl17 Mettl3 Mfap1a Mgll Mindy3 Mis18a Mix23 Mphosph10 Mrpl18 Mrpl19 Mrpl2 Mrpl4 Mrpl42 Mrpl46 Mrps18c
Mrps2 Mrps25 Mrps26 Mrps34 Mrps7 Mrto4 Msh4 Msh6 Mta2 Mtch2 Mtdh Mthfd2 Mtrex Mybbp1a Mybl2 Myd88 Myo5a Naa20 Naa38 Nanp Nap1l1 Nap1l4 Nasp Ncan Ncapg
Ncbp3 Ncoa5 Ndufa8 Ndufaf4 Ndufb2 Ndufs4 Ndufv2 Nectin4 Nedd8 Nfic Nfxl1 Nfyb Ngfr Nhp2 Nip7 Nipa2 Nkx2-5 Nme1 Nme4 Nnat Nolc1 Nop10 Nop2 Nop56 Nop9
Nr2f2 Sf1 Nrp1 Nsun2 Nucleolin Nudcd2 Nudt19 Nudt3 Nup107 Nup153 Nup155 Nup35 Nup37 Nup43 Nup58 Nup62 Nup85 Nup98 Nusap1 Nutf2-ps1 Ogfrl1 Id3 Orc1 Orc2 Ormdl2
Osgin2 Ostf1 Otud4 Oxct1 Pa2g4 Pabpn1 Paqr4 Pcgf6 Pclaf Pcna Pdap1 Pds5a Pdss1 Pdx1 Pecr Peds1 Pgp Phactr1 Phf10 Phf5a Phip Phlda2 Pi16 Pik3r1 Pimreg
Pin1 Pip4p2 Pisd-ps1 Pisd-ps3 Pitrm1 Pknox1 Pkp2 Pkp4 Plac8 Plagl2 Plaur Plcb4 Plk1 Plk4 Plscr1 Pnn Pnp Pnp2 Podxl Pola2 Pole2 Polr1a Polr1b Rpa2 Polr3a Polr3d
Polr3e Polr3g Pomp Pomt1 Ppa1 Ppat Ppif Ppih Ppp1ca Ppp1r11 Prep Prim1 Prpf19 Prpf31 Prpf4b Prpf8 Prps1l3 Prpsap1 Prpsap2 Prrx2 Psma6 Psmb5 Psmb6 Psmc3 Psmc3ip
Psmc4 Psmc6 Psmd14 Psmd5 Psme3 Ptbp1 Ptcd3 Ptger4 Ptma Ptpmt1 Ptpn11 Ptpn2 Ptprg Ptrh2 Pum3 Pura Pus7 Pycr3 Qrich1 Rab5if Rad18 Rad51ap1 Ramp2 Ranbp2 Rangrf
Rars1 Rbbp6 Rbbp8 Rbm10 Rbm17 Rbm19 Rbm28 Rbm3 Rbm6 Rcc1 Rer1 Rfc2 Rfc3 Rfc4 Rfc5 Rflnb Riok2 Rmdn3 Rnaseh1 Rnf121 Rnf8 Rnpc3 Rpa1 Rpf2 Rpl7l1
Rpp30 Rps24 Rps27l Rrm1 Rrm2 Rrp12 Rrp15 Rrp9 Rsrp1 Rtkn2 Ruvbl1 Rwdd4a Sae1 Sall2 Samd4 Scn1a Sct Sec61a1 Seh1l Selenoh Selenos Senp6 Septin11 Serf2 Serpinb3b
Set Setd1a Sf3a2 Sgo1 Shcbp1 Shmt1 Sigmar1 Sinhcaf Skp2 Slbp Slc12a2 Slc12a7 Slc1a1 Slc23a2 Slc25a15 Slc30a5 Slc35b3 Slc7a6 Slco6c1 Slfn8 Smarce1 Smc4 Smg5 Smn1 Smpdl3b
Sms Snapc3 Snf8 Snhg1 Snip1 Snrpb Snrpg Snu13 Snx5 Socs2 Socs4 Son Spag5 Spin4 Sppl2a Srm Srp9 Srrm2 Srsf11 Srsf6 Srsf7 Ss18 Ssb Ssna1 Ssrp1
Stk24 Stub1 Sumo1 Sumo3 Supv3l1 Suv39h2 Suz12 Syncrip Tab2 Tacc3 Taf12 Taf9 Tamm41 Tarbp2 Tbl2 Tbrg4 Tbx2 Tbx3 Tcf19 Tdrd3 Tex261 Tex52 Tfdp1 Thoc1 Thoc2
Timeless Timm17a Timm23 Tinf2 Tipin Tle3 Tmem167 Tmem208 Tmem97 Tmod3 Tmpo Tnfaip8l1 Tnfrsf22 Tnpo3 Tnrc6a Top1 Top2a Topbp1 Tpm2 Tpm4 Tpx2 Trim26 Trim28 Trim39 Trip13
Trir Trmt2a Trp53 Trp53rkb Tsr1 Ttc27 Tti1 Tubb4b Tubb5 Tulp4 Tut7 Txndc5 Tyms-ps Uba2 Ubac1 Ube2c Ube2d2a Ube2e3 Ube2f Ube2i Ube2t Uchl4 Uhrf1 Uqcc2 Urm1
Usp1 Usp39 Usp4 Utp4 Vash2 Vcan Blm Vti1a Wdhd1 Wdr12 Wdr46 Wdr55 Wee1 Wnt5a Wtap Wwc2 Xpo1 Xpo4 Rad51 Xrn2 Yrdc Ythdf1 Zbtb2 Zdhhc16 Zdhhc3
Zfp106 Zfp428 Zfp472 Zfp503 Zfp64 Zfp644 Zfr Zik1 Zmynd11 Zmynd19 Zscan5b Zwilch

Down-regulated or lower (742):
Scg3, Rab11a, Tmem176b, Rab7, Bfar, Pip5k1a, Lamtor2, Gstm2, Maged2, Copz1, Enpp1, Card19, Rpl3l, Itm2b, Rnf19a, Mapre2, Srgap2, Ifit1, Ypel3, Timp2, Dusp11, Zfyve26, Ncf1, Lgmn, Ech1,
Pdcl2, Kdelr3, Wwtr1, Adam23, Nat9, Tpd52, Acadvl, Oga, Lmo1, Cln3, Lpin1, Olfml3, FUT10, Srr, Nos1, Adprh, Serping1, Papola, Srebf1, Ampd3, Cst3, Rsph9, Tesc, Pbx3, Ifna2,
Acsl4, Scarb2, Ttc7b, Ephx1, Bmp5, Psd, Mia3, Gba1, Angpt2, Igh-VJ558, Rab10, Tc2n, Klf3, Scarb1, Nfat5, Xlr5b, Sec23a, Syt6, Cd82, Ears2, Nck2, Pcdhb9, Pacsin3, Masp1, St6gal1,
Emid1, Wdr26, Enox2, Rhox2a, Ddb1, Dnm2, Mff, Folr1, Klrb1a, Tmem191, Eif4b, Pnck, Mkln1, Ncf2, Tbc1d15, Lmbrd1, Oas1a, Alpl, Pttg1ip, Zc3h7a, Scd2, Sema4g, Nit1, Nipsnap2, Gstm1,
Pstpip2, Parp10, Ptdss2, Pdrg1, Ralgps2, Lama4, Fxyd1, Notch2, Gnpda2, Polr2h, Brox, Dnpep, Rgs3, Pde9a, Snd1, Reep2, Pygl, Pycr2, Irak1, Ube2h, Nudt14, Tmem63a, Large1, Mx1, Tgs1,
Qdpr, Dctn4, Fmo3, Rasa4, Dnajb13, R3hdm1, Mbnl1, Ap2m1, Col18a1, Pkn1, Pak1, Isg20, Slc8b1, Anxa2, Fxyd6, Aldoa, Sec22b, Itga3, Sox6, Fam91a1, Lta4h, Gas5, Slc26a4, G6pdx, Adamts4, Mcub,
Clstn3, Cda, Rprd1a, Dusp26, Samd11, Aco2, Myh14, St6galnac5, Pllp, Ahdc1, Bmf, Selenof, Tpgs1, Gnb4, P4ha2, Zfand6, Gnb3, Hlx, Rusc1, Aldoc, Gm6756, Pebp1, Aldh6a1, Mtss1, Plekha1,
Ifitm2, Prkar1b, Actn1, Rtn3, Rab40c, Sec14l1, Uchl1, Pdgfc, Stat5a, Atp6ap2, Adgrg1, Txndc9, Ache, Cyb561, Septin5, Ubl5, Trap1, S100a13, Pde1c, Hadh, Itm2c, Ntrk2, Nsg2, Dync1h1, Desi1,
Pef1, Pfkm, Anxa4, Acbd3, Coa5, Gpd1, Ubqln2, Dynlt3, Slc39a1, Ugcg, Atp13a2, Ficd, Sostdc1, Rcn3, Plekhb2, Tmt1a, Tbc1d22a, Slc38a2, Klhl24, Cyp2b10, Rab28, Eno2, Cacnb1, Acaa1b, Prom1,
Nr6a1, Trappc1, Spns2, Copg2, Rtn1, Araf, Hbb-y, Ppt1, Cd81, Fbxo25, Tspan7, Naxe, Kcnab2, Cmtm8, AI597479, Pcbp4, Pacsin2, Cd274, Tmem106c, Tspyl1, Gabbr1, Pitpnm1, Syt9, Bmp4, Gale,
Mtcp1, Chd4, Nop14, Klf9, Ptprn, Tle6, Scn3a, Mxi1, Taok3, Rpe65, Pacsin1, Nudt7, Bsg, Cant1, Limch1, Tspan13, Tpp1, Padi2, Gm4354, Gstm6, Flot2, Mims2, Akr1a1, Ifit2, Phgdh,
Slk, Ndrg4, Cav2, Jtb, Tgm2, Slc29a4, Tex264, Smim11, Ace, Mgarp, Rsad2, Ccdc85a, Ctps2, Lbp, Dpp6, Extl2, Nectin2, Wdr6, Clu, Col22a1, Miip, Ackr3, Stom, Ddx17, Gnai3,
Pex5, Cdk14, Cux1, Galk1, Abcc5, Ap5s1, Srprb, Ifi35, Dcaf4, Rps25, Cpsf3, Tbc1d23, Rogdi, Tmem53, Cd74, Ogfod3, Psen1, Tusc3, Atp6v1a, Ophn1, Tpp2, Selenbp1, Tm7sf2, Egln3, Cbr4,
Rtp4, Cmbl, Galr1, Dnajc18, Aplp2, Cdk5rap3, Syt1, Cyp2c55, Erbb3, Col25a1, Nudt16l1, Mboat2, Asah1, Rnf2, Cystm1, Svil, Ano10, Pf4, Ccni, Fto, Klhl22, Fam234b, Mxd4, Susd2, Churc1,
Apbb1, Calm1, Pcp2, Slc30a2, Pex16, Lgals3bp, Igbp1, Ift122, Ppp2r5c, Slc48a1, Fggy, Gipc2, Slc7a4, Suox, Serinc3, Gpx3, Pcp4, Urod, Osbpl2, Ttr, Phf1, Scml4, Myh3, Hspb8, Ctdsp2,
Trappc6a, Stat2, Foxd1, Cdc42, 1452452_AT, Frs3, Ppox, Idnk, Tlcd2, Pcdhac2, Mcee, Rian, Pfn2, Fxyd7, Trim25, Sun2, 1451874_AT, Pnpla8, Tmt1a3, Hs2st1, Pias1, Rdh11, Tapbp, Triobp, Prss3,
Ifitm3, Cttnbp2nl, Elapor1, Camk2d, Pdlim5, Smad4, Macrod1, Atg7, Tnnt3, Sdhc, Sars1, Pabir1, Pgrmc2, Slc6a14, Slc2a3, Fkbp9, Abcb6, Wbp1, Tgoln2, Hcfc1r1, Ecel1, Nodal, Trim46, Zfp277, Litaf,
Osbpl9, Slc25a29, Rpn1, Mtmr9, Pdxdc1, Ppp4r3b, Magee1, Ubxn4, Fhit, Grhpr, Serpine2, Ero1a, Fetub, Gpc1, Clmn, Sharpin, Tap2, Btbd1, Vrk2, Ldah, Iyd, Eif2d, Rab27a, Cdkn2a, Ptpru,
Strn4, Cntnap2, Aacs, Golga5, Gm12264, Pnrc1, Gstm5, Agfg1, Slc11a1, Znrf2, Dnaja4, Snrk, Gdpd5, Jak1, Phf3, Dnajb6, Ccng2, Dyrk1b, Fdft1, Adra1b, BC028528, Isg15, Fbln1, Enpp5, Zc3h14,
Epb41l4b, Smarca1, Tspan31, Slc16a1, Cacnb3, Bcap31, Wnt11, Maged1, Prss2, B4galt3, Hyi, Sema4d, Rptn, Pcx, Inpp5a, Hr, Mknk2, Epor, Ablim1, Acyp1, Slc12a8, Rhob, Slc38a10, Vamp3, Gid4,
Myo1b, Naglu, Slc39a3, Sgca, Tuba8, Sspn, Dusp3, Lrig1, Rdh12, Oas1c, Capn9, Clcn5, Emc3, Tspan2, Nras, Phf20, Pstpip1, Gsk3b, Pdzk1ip1, Mtmr3, Prnp, Mycs, Optc, Sem1, Dguok,
Wasl, Abcc3, Zeb1, Arhgap23, Syngr1, Ndrg1, Mpp1, Kif3a, AA267307, Hkdc1, Synj2, Hbp1, Bnip3l, Trabd, Dpysl5, Dact1, Sult1d1, Tnfrsf1b, H2az2, Atraid, Dennd10, Asl, Sec62, C1s1, Tmem176a,
Snurf, Cd47, Cope, Tnk2, Pip5k1b, Acss2, Itpr3, Mst1r, Lnx1, Rnf112, Thrsp, Grina, Fbxo2, Nrros, Slc35a2, Poldip3, Pold4, Axl, Arvcf, Snord116, Pdcd4, Pgk1, Fbxo3, Faap20, Rbfox2,
Neurl1a, Atp6v1d, Traf3ip2, Lima1, Rffl, Ergic3, Eftud2, Dmkn, Cpt1a, Idh3g, Pmvk, Mkrn1, Copz2, Slc67a1, Tmem165, Angel1, Pla2g2e, Parn, Oxr1, Gns, Ndufv3, Gsn, Dmac1, Cltc, Usp22,
Ppfibp2, Trim35, Hspa4l, Gnao1, Zfp740, Bkgd, Clip1, Slc31a1, Btg2, Fntb, Ctla2b, Mfn2, Atg4b, Coq3, Slc35g3, Dkk3, Frat2, Usp20, Sin3b, Aktip, Ampd2, Myo6, Mab21l1, Slc9b1, Mapk10,
Pik3r2, Gstm7, Gemin8, Ptgr2, Ssbp4, Ssbp2, Ccl25, Tmed10, Prrc1, Trpc4, Maf1, Tecr, Sncg, Rnf115, St8sia1, Crb3, App, Noct, Baiap2l1, Resp18, Myl4, Gfus, Stxbp1, Nek7, Tenm1,
Ctsz, Dvl1, Nol3, Wdr54, Blcap, Ahcyl1, Sec24d, Etfrf1, Cdip1, Atp1a1, Muc4, Tpra1, Saraf, Ttyh2, Eno1b, Elovl7, Sel1l, Tap1, Fam114a1, Tmem135, Gpx4, 1810065E05Rik, Wsb2, Ptprs, Nptx1,
Gna13, Tspan17, Aldh9a1, Npcd, Tmigd1, Acvrl1, Msn, Shc1, Nt5e, Fbxw11, Fig4, Fosl2, Papln, Cryz, Adss1, Xlr3b, Aim2, Fxr1, Zfp143, Galt, Rell1, Myo1f, Fstl1, Etv1, Gm4596,
Narf, Hhatl, Srpk2, P2rx4, Pi4k2a, Psap, Snx18, Slc12a5, Cntn3, Rassf8, Camk2b, Atg101, Smpd3, C78513, Ift38, Wbp2, Gga2, Calu, Agpat3, Fah, Bhlhe40, Sh3glb2, Rab3a, Dmtn, Dock6,
Ankrd6, L1cam, Msr1, Babam2, Rgs5, Vps41, Gmppa, Mxra8, Gcnt2, Socs3, Hpcal1, Ltk, Nrcam, Arsa, Gdi1, Ucp2
